# Mouse Cerebellum Unipolar Brush Cell Markers PMID19013282

Organism: Homo sapiens
Source: Enrichr library HDSigDB Human 2021
Set type: gene signatures collected for Huntington's disease research
Resource: https://www.hdinhd.org/

Genes (511):
ACAA1 ACD ACHE ACLY ACRBP ACSS2 ACTA1 ADARB1 ADCY2 ADCYAP1 ADI1 ADNP2 ADRA2C ADSS1 AK5 AKAP5 AKAP7 AKT1 ANK1 ANKRD2 ANKRD24 ANKRD63 AOPEP AP1S2 APCDD1
ARAF ARFRP1 ARG1 ARG2 ARHGAP15 ARHGEF25 ARL11 ARMC10 ARMCX5 ARSB ASB2 ASIC5 ATF3 ATP5IF1 ATP5MC1 ATP5MF ATP5MG ATP5MGL ATP5PB AVPI1 BAG2 BARHL1 BBLN BMP7 BTBD19
CACNA2D1 CALY CBARP CBLN4 CCDC159 CCDC166 CCDC167 CCDC192 CCDC38 CCDC85A CCT4 CD164L2 CD59 CDC42 CDKL3 CDKN2D CDYL CELF6 CEND1 CENPF CEP68 CGREF1 CHCHD2 CHCHD2P9 CHCHD3
CHEK2 CHRNA6 CHST8 CIB2 CIT CITED4 CLCF1 CLDN23 CLEC1A CNBD2 CNIH2 CNTN3 COMTD1 COPRS COQ5 COX8A CPA2 CREG2 CRTAC1 CTNNBIP1 CTXN2 CTXN3 CXCL11 CYB5R3 DACH1
DACT1 DCAF4 DCAF4L1 DCAF4L2 DCBLD1 DCC DCLK3 DDN DDRGK1 DDX25 DGKB DGKG DLEU7 DLG4 DNAJC15 DND1 DOC2GP DRC8 DRG1 DUSP15 DUSP28 DYNC1I1 DYNLT2 DYNLT2B EFHC2
EHD3 ELAPOR1 ELAVL2 ELMO1 ELMOD1 ELOVL4 ENC1 EOMES EPB41L2 EPB41L4A ESRRG ETFBKMT FAM110B FAM124A FAM149A FAM163B FAM221B FBL FBLL1 FBXO16 FBXO9 FBXW2 FGD5 FGF5 FKBP1B
FLYWCH2 FRG2 FRG2B FRG2C FRMD4B FZD5 GAA GABRR1 GADD45GIP1 GAL GALT GANC GCK GET3 GFRA4 GJD2 GLRA2 GLRA3 GNAS GNG2 GNG4 GPR25 GPRASP1 GRM2 GRM8
GRP GSG1L GUCY1B1 GUK1 H2BC5 HABP4 HAUS4 HCN3 HGD HIGD1A HLA-DMA HMGN3 HOMER2 HOXB4 HPCA HRAS HRH2 HS3ST2 HS3ST4 HSPB3 HSPB6 HTR4 HTR5A ICA1L IDH3B
IFITM1 IFITM3 IGF2BP3 IL1R1 INAFM2 INSIG1 INSM1 IP6K2 ISCU ISOC1 ITGA9 ITGBL1 JPT1 KCNH2 KCNIP2 KCNK2 KCNMB2 KCNN1 KCNQ1 KHDRBS3 KLC1 KLHDC8A KLHL13 KRT5 L3MBTL3
LATS2 LCT LEMD1 LIN7B LINGO2 LMOD2 LRBA LRPAP1 LRRC38 LRRN1 LRRTM4 LURAP1L LY6H LYSMD4 LZTS1 MAB21L1 MAB21L2 MAF1 MAN1A1 MAP3K12 MAP3K6 MARCHF1 MCM6 MDGA1 ME3
MED28 MEDAG MEST MGAT5 MIMS2 MINAR1 MINAR2 MIR100HG MIR670HG MMUT MRPL21 MRPL28 MRPS34 MS4A15 MSANTD3 MSANTD3-TMEFF1 MTCH1 MTFP1 MTFR1 MTRFR MZT1 NCBP2AS2 NDNF NDUFA7 NDUFAB1
NDUFAF3 NDUFB1 NDUFB10 NDUFB2 NDUFS5 NEK2 NEUROD6 NFATC2 NFKBIE NHP2 NMB NMBR NMT2 NNAT NOP10 NRG1 NRP2 NSG2 NTF3 NTNG1 NUDT17 NWD2 OBSCN OPTN OSBPL5
OTOP2 OTX2 P4HTM PACRG PATJ PCBP3 PCDH15 PCDH19 PCDH7 PCF11 PCSK1N PCSK2 PDE1B PDGFC PERM1 PERP PEX16 PEX5L PGBD5 PITPNC1 PITPNM2 PKIB PKNOX2 PLA2G12A PLCG2
PLCXD1 PLN PLP2 PLPBP PLPP4 PLPPR2 PMEPA1 PNMA2 PNPO PODXL2 POFUT2 POLR2K POLR3GL POP5 PPP1R11 PPP1R1A PPP2R5C PRAF2 PRCD PRR15 PSD PSMB10 RAB26 RAB37 RAB3B
RABAC1 RAC3 RAD23A RAI2 RAMAC RAMACL RAMP3 RASD1 RASSF8 RBP7 RBX1 RCAN2 REEP5 RESP18 RFK RGS10 RGS13 RGS4 RHBDL3 RHOBTB1 RHOF RHOV RIPOR2 RIPPLY2 RNASEH2C
RPP21 RPRM RPS24 RPS27 RPS6KA6 RSPO2 RTL8A RTL8B RTL8C RTN4 SAA1 SAA2 SAMD11 SCG2 SCN3A SCOC SDHD SEC11C SEMA3D SERF1A SERF1B SERPING1 SERTM1 SFRP5 SGCG
SH3BGRL2 SHD SHISAL1 SHISAL2B SIAE SIVA1 SLC17A7 SLC20A1 SLC24A2 SLC29A4 SLC35F1 SLC35F2 SLC37A3 SLC4A10 SLC4A8 SLC9A2 SLN SMARCD3 SMIM19 SMIM26 SMN1 SMN2 SMYD4 SNCA SNHG10
SNRPN SNTG2 SNURF SNX21 SNX32 SPHK1 SRM SRXN1 STMN1 STUB1 SULT2B1 SULT4A1 SYN2 SYNPO SYT1 SYT5 SYTL2 TAFA2 TAGLN TANC2 TBPL1 TBR1 TCEAL3 TCEAL5 TCEAL7
TDO2 TENM3 TENM4 TFPI TFR2 TGFB1I1 THAP4 TIMM10B TIMM8A TIMP2 TKT TLL1 TM2D3 TMED9 TMEFF1 TMEM108 TMEM176A TMEM179 TMEM182 TMEM183A TMEM183BP TMEM74B TMSB15A TNFAIP2 TNFRSF9
TNNC1 TNNC2 TOX TP53I11 TPBG TPBGL TRAPPC2L TRAPPC9 TRPC3 TRPM4 TSLIG1 TTC7B TXNRD2 UBE2C UBE3D UBXN2B UFSP1 UNC5D UQCC2 UQCRH UQCRHL UQCRQ USP11 UTRN VGF
VSTM2A VWC2L WNT10A ZBED5 ZBTB21 ZC3H3 ZDHHC22 ZFP37 ZNF367 ZNF638 ZNF689

Study: PMID:19013282
